Organism: Homo sapiens
Source: CM4AI KOLF21J CRISPRi Gene Perturbation Atlas, Harmonizome

Up-regulated genes (282):
TDRD9, KCNN4, RPN2, USP9X, LINGO4, AKAP1, RBMS3, PSME4, CPSF1, UPK3A, SLC6A17, CPED1, PROX2, GSTT2B, SULT1C3, TBXA2R, DUSP8, CFAP184, PTF1A, SLC16A1, DNAAF10, NAT2, CASP8AP2, HK1, PTTG2,
PTCRA, ACTN2, SYNGR4, CLEC20A, CDHR3, RTL10, TMEM61, MMP24OS, MAGED4, DUOXA1, RRAGD, GPBAR1, IRX4, GRAP2, CZIB, GDF7, NDOR1, IFITM1, CYP2J2, RPL14, GAL, GCNT3, ST8SIA4, MEIG1, RUNDC1,
RPS3, SLITRK2, S1PR2, SLC6A7, FAS, GJA1, GPAT2, IZUMO1, MUL1, STAB1, PLAAT3, NRG3, KLF13, GOLGA6L4, HDAC1, MMP16, LCN15, CPEB4, BTK, NUDT2, MARCHF3, MMP20, PLPP4, CIMIP4, CD27,
BCL2L15, OR2A2, C6orf58, ARL4A, ARSH, ENTREP1, UGP2, H3C4, SPNS3, TEX46, RASSF6, AQP3, PHC1, TGM2, UBIAD1, ERP44, IL36R, CR1L, DPPA4, BMX, FEZ1, RAB33B, CIMIP5, SLC4A1AP, NOD2,
DDN, IGIP, PLOD3, PPP1R3C, GALNT2, ZNG1C, BGN, PABPC1L2B, MS4A6E, COPS2, MLIP, EFCC1, ESPNL, ADGRG3, GPR149, ELOF1, EIF3B, SKIL, ATOH8, SORBS2, RHOXF2, ADRA1D, CD8B, CSNK1E, RPL27,
GADD45G, S100A3, BMERB1, TRIM77, MAP3K13, SLC35D4, FRS3, SNTG1, IQSEC2, GABRA2, NIPA1, CCDC27, CSF1, RSPO1, RYR2, FUT6, NOS2, ICAM4, LTF, NDUFAF7, RAMP3, PCDHB1, OTP, IFITM3, IDO1,
HAPSTR2, PEBP1, KARS1, SBSN, SPDYE2B, SPRR2A, TAS2R5, OPALIN, CCN3, SEMA6A, TTC29, TNFRSF19, SPMIP9, MAGI2, EEF2K, RNF152, CYP51A1, TNS4, PRPSAP1, PHACTR2, CASP10, GRID2, MYLIP, ZC3HAV1L, FKBP6,
RBM20, UGT2B7, KAT8, GCSAM, RABAC1, BPIFB1, IST1, COLEC12, DNAH2, PXT1, CHRM1, DCLK1, PKN1, OCM2, MED14, GALP, QNG1, RBP4, PCDHGA12, DMRTB1, UCP3, CFAP157, RGS9BP, OLFM4, TMPRSS13,
JPH4, PRSS21, SOX18, TPPP2, HLA-DQB2, SLC13A1, LRRC38, PEX12, OR9H1, CD226, RBFOX1, UNC5A, CYP2W1, HCFC1, STC1, TPSB2, TMEM151A, PEX26, RPS9, AK4, CCNJL, NSG2, MZB1, SPACA3, CCNB1IP1,
ZNF266, WNT11, HINT1, CARD6, INTS6L, TRPS1, GCM1, NEUROD1, HOATZ, MAP7D2, FGFR2, ZNF770, FGF6, RLN1, PGM1, HSPB2, SLC25A11, GPR78, TAF12, MAGEB1, HELLS, PSMA3, TMEM184A, ADAMTS16, DAW1,
SCAP, DLK2, ERVW-1, DSG1, PPP4R3B, PIK3CD, CNTNAP4, ZNF831, DMP1, MOBP, LRRN4, AHSG, ADRB3, SPART, IDUA, RORA, HTD2, MAGEE1, ZNF70, CSMD1, BSND, EVA1C, IL17REL, TACR1, ABLIM3,
FGF10, BPIFC, GPR55, ZNF827, INTS11, CES3, GNG13

Silenced gene: PABIR1
